# XBP1 KO MOUSE GSE52857 CREEDSID GENE 2765

Organism: Mus musculus
Source: Enrichr library TF Perturbations Followed by Expression
Set type: genes differentially expressed after knockdown, knockout, mutation or overexpression of the named gene
Resource: http://www.ncbi.nlm.nih.gov/geo/

Up-regulated or higher (143):
Arl11, Dpep2, Trib3, Mtss1, Spire1, Slc1a4, Mir30e, Cdkn1a, Pik3r6, Cmpk2, Tars1, Fosb, Ciart, Mir505, Gpr141, Tnfrsf13c, Slc16a14, Snord58b, Slc38a7, Egr2, Ctrl, Sars1, Atf4, Jun, Cars1,
Klf4, Ier2, Dusp18, Mthfd1l, Atf5, Rgs1, Cel, Aldh1l2, Ccl2, Atp8b4, Cfh, Asns, Sccpdh, Il6, Yars1, Dleu2, Igf2bp3, Rsad2, Clec5a, Tnfsf9, Adrb2, Dgkg, Itgad, Zg16, Aldh18a1,
Septin11, Cpa1, Nrp1, Dus4l, Fos, Ndrg1, Cox6a2, Jdp2, Arl14ep, Ccnd2, Snora28, Etv5, Sesn2, Scarna13, Pvt1, Nfkbiz, Mthfd2, Mars1, Plk3, Chac1, Vegfa, Eif4ebp1, Tamalin, Phlda3, St6galnac1,
Dusp1, Aars1, Hspb1, Rpp38, Arpc5l, Rassf8, Psat1, Hspa9, Adm2, Gypa, Slc38a2, Rhob, Hspa1b, Soat2, Gars1, Tsc22d3, Mx1, Gpt2, Dnaja1, H1f3, Slc7a1, Slc7a3, Snora19, Snora31, Rhbdd1, Snora16a,
Dusp4, Xaf1, Thrb, Eprs1, Shmt2, Pycr1, Inpp4b, Plcb4, Mir142, Slc6a9, Apbb2, Snora75, Hspa5, Dnajb1, Pck2, Pparg, Atf3, Pdha1, Egr1, Reep6, Lyl1, Psph, Nars1, Prrg4, Snord87,
Phgdh, Kctd4, Ccl3, Gcnt2, Dusp7, Pik3c2b, Ahnak, Lars1, Cldn12, Ddit3, Slc14a1, Iars1, Slc7a5, Xpot, Eif2s2, Snora44, Dnal1

Down-regulated or lower (358):
Abca13, Abca2, Abca3, Abca7, Abcd2, Abcg1, Abhd17a, Ace, Ccr9, Acvr1b, Adcy6, Adgre1, ADGRE4P, Adgrf5, Adgrg5, Adgrl3, Adora2a, Aldh1a2, Aldoc, Alg1, Alg2, Anxa3, Arhgap42, Arl5c, Armcx2,
Armcx3, Arsb, Asprv1, Atf6b, Atp13a2, Atp1a1, Atp1b3, Atp8a1, Atraid, Atxn1, B4galt1, Bcl11a, Bcl2l11, Bloc1s1, Btbd1, Btd, Cacnb3, Calu, Camkmt, Cbr3, Ccl22, Ccl5, Ccng2, Ccr7, Cd207,
Cd22, Cd300e, Cd300ld, Cd4, Cd63, Cd7, Cd81, Cd8b1, Cdh17, Chid1, Clptm1l, Cltrn, Cmc2, Cnnm4, Cnpy2, Cnpy3, Creb3l2, Creld2, Crtap, Csf1r, Ctsb, Ctsd, Cyb561d2, Cybb, Cyp51,
Cyp7b1, Cysltr2, Daglb, Ddost, Dgat2, Dgkk, Dhcr24, Dhrs3, Dhx57, Dkk3, Dnajb11, Dnajb9, Dnajc10, Dnajc16, Dpp7, Dpy19l1, Ece1, Edem1, Eef1g, Efnb1, Eif2ak3, Eno3, Entpd7, Ergic3, Erp44,
Esam, Esyt1, Evi2a, Ext2, F11r, Fads2, Fbxl6, Fcer1g, Fcgr2b, Fcgrt, Fcrla, Fdft1, Fdps, Fgl2, Fgr, Flt1, Fmo5, Fndc5, Fscn1, Furin, Gaa, Gadd45b, Galns, Gbp5, Gca,
Gclc, Get1, Ggt5, Glce, Glrx, Gm2a, Gp2, Gpm6b, Gpr108, Grn, Gzma, Hgsnat, Hic1, Hmgcr, Hmgcs1, Cpd, Hsd17b7, Hspa13, Hyou1, Icos, Idh1, Idi1, Idua, Igf2r, Ighg3,
Ighm, Igkc, Igsf6, Il12b, Il17ra, Il1b, Il21r, Il2rb, Il2rg, Il4i1, Il5, Il7r, Insig1, Itga3, Itgav, Itgb2, Itm2a, Itpripl1, Jag1, Jchain, Jkamp, Kcnab2, Kcnk6, Klhl18, Lad1,
Lag3, Lamp1, Lbr, Ldlr, Leprot, Lgals3bp, Lgmn, Limd2, Lnpep, Lpcat1, Lrp10, Lrrc3, Lrrc8c, Ltbp2, Mab21l3, Man1b1, Man2a1, Man2a2, Man2b2, Manba, Marchf6, Marcksl1, Mefv, Megf9, Mir671,
Mknk1, Mlec, Mgat2, Mpzl2, Mreg, Ms4a1, Msn, Mxd4, Ncln, Ncr1, Ndst1, Ndufa9, Ndufs2, Nipal1, Nkg7, Arc, Notch4, Npl, Nr2f6, Nucb1, Nucb2, Nudt17, Nup210, Nus1, Nxn,
Ostc, Oxct1, P2rx5, P2ry13, P4hb, Papss2, Pbxip1, Pcdh1, Pcsk5, Pde3b, Pfkfb1, Piezo1, Pigt, Pilra, Pla2g7, Plbd2, Plod1, Plpp5, Plxnb2, Pomgnt1, Ppbp, Ptgis, Ptprs, Qsox2, Ralgapb,
Retreg2, Retreg3, Retsat, Rgl1, Ripor2, Rnf125, Rnf130, Rnf217, Rpn1, Rpn2, Rprd2, Rras2, Rtn1, Sdc3, Selenos, Sell, Sema6d, Sema7a, Serpinb2, Spic, Sharpin, Sidt2, Sirpa, Slamf6, Slc12a2,
Slc1a5, Slc20a2, Slc25a17, Slc25a35, Slc2a6, Slc30a4, Slc30a5, Slc35f5, Slc38a1, Slc39a7, Slc44a1, Slc50a1, Slc52a2, Slc7a8, Slco5a1, Smpd1, Snd1, Snx25, Socs2, Sorl1, Sort1, Spcs3, Spint1, Spns3, Sppl2b,
Sqle, Srebf2, St14, St3gal3, St3gal4, St3gal5, St8sia6, Stard13, Stard4, Stat4, Stim1, Stim2, Sting1, Stk39, Stt3a, Sucnr1, Suox, Surf4, Syt11, Tapbp, Tex2, Tex264, Tgfb1, Tgm2, Timp2,
Tlr5, Tlr7, Tm4sf5, Tmem127, Tmem129, Tmem176a, Tmem176b, Tmem19, Tmem214, Tmem238, Tmem260, Tmem39a, Tmem87a, Tmx3, Tnfrsf4, Tor1b, Tor4a, Tpp1, Tspan17, Tspan2, Tspan3, Ttc13, Ttyh3, Txndc11, Txndc5,
Uap1, Usp11, Vcam1, Vopp1, Yif1a, Zdhhc2, Zdhhc8, Zeb2

Study: GSE52857
